# YIF1A

Organism: Homo sapiens
Source: CM4AI KOLF21J CRISPRi Gene Perturbation Atlas, Harmonizome

Up-regulated genes (229):
AADACL3, ABCA10, ABCA4, ABCG1, ACY3, ADAT3, ADGRF3, AGBL4, ALDH3A1, AMER3, ANGPTL8, ANKRD30A, APOB, ARMCX5, ASPA, ATG101, ATP5MC1, ATP9B, BPIFC, BROX, BSX, BTBD19, C10orf90, C13orf46, C18orf63,
C9orf57, CALCR, CALHM5, CASQ1, CCNI2, CD300E, CD34, CD5L, CD80, CDH17, CES4A, CFAP97D2, CHMP1A, CIROZ, CISH, COPZ2, COX4I1, CPNE2, CRX, CRYBB3, CSF1R, CSNK2A3, CST1, CTAGE9, CUL3,
DBH, DCBLD2, DDN, DHH, DSC1, DUSP7, ECM1, EDN1, EMSY, ENPP7, ETV4, FAM153A, FAM25C, FBXO38, FBXW2, FGFBP2, FLT1, FMNL1, FOSL1, FOXS1, FSHR, GBP4, GC, GDF7, GOLGA6D,
H1-6, HAVCR1, HEPN1, HIGD2B, HMGCLL1, HNF1A, HS3ST1, HSH2D, IGF2, IGFL3, IL1R2, IL22RA2, IL23R, INSRR, IREB2, ISM1, IST1, ITGA10, JAK3, KCNA1, KCNA6, KCNJ15, KHDC3L, KIF17, KRABD1,
LAMB4, LDLRAD1, LHX3, LIMD2, LOC101929614, LRCH4, LRG1, LRRN4, LVRN, MAB21L3, MAGEB17, MAN2C1, MAPKAPK5, MATK, MC5R, MDFIC2, MED16, MIDEAS, MLN, MMRN1, MOGAT3, MS4A5, MSLN, MSMP, MSX1,
MYBPC3, MYF6, MYH6, MYL2, MYOM3, NFS1, NHERF4, NXPE4, OR2J3, OR4D10, OR4D9, OR4N2, OR51M1, OR56B2, OSTC, OTP, P2RY6, PADI1, PAX2, PAX8, PCDHAC2, PCDHGA12, PDCD1, PDIA2, PEX7,
PGA3, PIGC, PIK3IP1, PIWIL1, PLEKHG1, POLR2G, PPIL2, PPP1R16B, PPP1R3A, PRR35, PTH1R, QTRT2, REN, REP15, RGCC, RGS4, RHCG, RNF183, RORC, RSPH4A, RTKN2, S100G, SCGB3A1, SCN10A, SCNN1G,
SELE, SEMA6B, SIM2, SLC17A6, SLC23A3, SLC41A3, SLC6A13, SNRPA, SOWAHA, SP140, SPACA3, SPATA22, SPATA31E1, SRD5A3, SRPX2, STARD4, STARD6, SVOP, TACR2, TANGO2, TAS1R3, TBX22, TCF21, TGFBRAP1, TGM3,
TIGD3, TIGD4, TLE2, TM4SF1, TMEM120A, TMEM50A, TNFAIP1, TRPV3, TTC39C, TTLL8, UGGT1, USP47, VIT, VN1R2, VPS37A, VSX2, VWA7, WFDC1, WFDC10A, WNK4, XAF1, XPNPEP2, YIPF1, ZCCHC18, ZNF24,
ZNF487, ZNF551, ZNF665, ZNF782
